Gene set: CPC009 HA1E 6H-BRD-K03857568-10.0
Species: Homo sapiens
Database: Enrichr library LINCS L1000 Chem Pert
Set type: genes differentially expressed after treatment with a drug or compound
Resource: https://clue.io/

Up-regulated or higher (149):
- CDC42 (cell division cycle 42)
- ADH5 (alcohol dehydrogenase 5 (class III), chi polypeptide)
- CA4 (carbonic anhydrase 4)
- AKAP9 (A-kinase anchoring protein 9)
- ARHGAP35 (Rho GTPase activating protein 35)
- ATP11A (ATPase phospholipid transporting 11A)
- OR10H2 (olfactory receptor family 10 subfamily H member 2)
- EN1 (engrailed homeobox 1)
- CNOT8 (CCR4-NOT transcription complex subunit 8)
- PHGDH (phosphoglycerate dehydrogenase)
- TCP10L3 (t-complex 10 like 3 (pseudogene))
- REEP5 (receptor accessory protein 5)
- ADAMTS8 (ADAM metallopeptidase with thrombospondin type 1 motif 8)
- POLG2 (DNA polymerase gamma 2, accessory subunit)
- TJAP1 (tight junction associated protein 1)
- ABCD3 (ATP binding cassette subfamily D member 3)
- BNIP3 (BCL2 interacting protein 3)
- HNRNPAB (heterogeneous nuclear ribonucleoprotein A/B)
- PTK2B (protein tyrosine kinase 2 beta)
- FNBP1 (formin binding protein 1)
- BSPRY (B-box and SPRY domain containing)
- HEMK1 (HemK methyltransferase 1, mitochondrial release factors N(5)-glutamine)
- RNF167 (ring finger protein 167)
- ARHGAP33 (Rho GTPase activating protein 33)
- C5 (complement C5)
- AQP1 (aquaporin 1 (Colton blood group))
- TAF4 (TATA-box binding protein associated factor 4)
- HNF4G (hepatocyte nuclear factor 4 gamma)
- DYSF (dysferlin)
- AKAP8L (A-kinase anchoring protein 8 like)
- CNPY2 (canopy FGF signaling regulator 2)
- NPR2 (natriuretic peptide receptor 2)
- SPAG7 (sperm associated antigen 7)
- AURKA (aurora kinase A)
- NFIB (nuclear factor I B)
- DICER1 (dicer 1, ribonuclease III)
- NOSIP (nitric oxide synthase interacting protein)
- C11orf71 (chromosome 11 open reading frame 71)
- NABP1 (nucleic acid binding protein 1)
- NREP (neuronal regeneration related protein)
- IGFBP1 (insulin like growth factor binding protein 1)
- LOX (lysyl oxidase)
- ITGA10 (integrin subunit alpha 10)
- ADAMTS7 (ADAM metallopeptidase with thrombospondin type 1 motif 7)
- DVL1 (dishevelled segment polarity protein 1)
- TNK2 (tyrosine kinase non receptor 2)
- UBE3B (ubiquitin protein ligase E3B)
- WASHC3 (WASH complex subunit 3)
- CFH (complement factor H)
- SOS2 (SOS Ras/Rho guanine nucleotide exchange factor 2)
- PRCP (prolylcarboxypeptidase)
- HSPH1 (heat shock protein family H (Hsp110) member 1)
- CEP104 (centrosomal protein 104)
- NPTX1 (neuronal pentraxin 1)
- AP2S1 (adaptor related protein complex 2 subunit sigma 1)
- KIF18B (kinesin family member 18B)
- UTP14A (UTP14A small subunit processome component)
- APOE (apolipoprotein E)
- ANKRD10 (ankyrin repeat domain 10)
- ELF5 (E74 like ETS transcription factor 5)
- ZNF586 (zinc finger protein 586)
- IGHM (immunoglobulin heavy constant mu)
- SMYD3 (SET and MYND domain containing 3)
- CCDC59 (coiled-coil domain containing 59)
- VPS26C (VPS26 endosomal protein sorting factor C)
- RAB11FIP2 (RAB11 family interacting protein 2)
- AASS (aminoadipate-semialdehyde synthase)
- PLCB3 (phospholipase C beta 3)
- PRPF18 (pre-mRNA processing factor 18)
- ELOVL2 (ELOVL fatty acid elongase 2)
- GPR107 (G protein-coupled receptor 107)
- CLEC7A (C-type lectin domain containing 7A)
- RITA1 (RBPJ interacting and tubulin associated 1)
- CTF1 (cardiotrophin 1)
- BATF (basic leucine zipper ATF-like transcription factor)
- ATP2B3 (ATPase plasma membrane Ca2+ transporting 3)
- RASA1 (RAS p21 protein activator 1)
- ACO2 (aconitase 2)
- GYS1 (glycogen synthase 1)
- UBQLN2 (ubiquilin 2)
- ESR1 (estrogen receptor 1)
- RAD50 (RAD50 double strand break repair protein)
- KIF5C (kinesin family member 5C)
- FOXC2 (forkhead box C2)
- CACNG5 (calcium voltage-gated channel auxiliary subunit gamma 5)
- NUDT21 (nudix hydrolase 21)
- CEP72 (centrosomal protein 72)
- MYOZ2 (myozenin 2)
- GTF2E2 (general transcription factor IIE subunit 2)
- GPR31 (G protein-coupled receptor 31)
- ARL6IP1 (ARL6 interacting reticulophagy regulator 1)
- FN1 (fibronectin 1)
- PTPRF (protein tyrosine phosphatase receptor type F)
- CLCNKB (chloride voltage-gated channel Kb)
- MACF1 (microtubule actin crosslinking factor 1)
- HSP90B1 (heat shock protein 90 beta family member 1)
- GPATCH1 (G-patch domain containing 1)
- ADCYAP1 (adenylate cyclase activating polypeptide 1)
- CALU (calumenin)
- CACNG4 (calcium voltage-gated channel auxiliary subunit gamma 4)
- ATN1 (atrophin 1)
- C2orf42 (chromosome 2 open reading frame 42)
- UBE2C (ubiquitin conjugating enzyme E2 C)
- SMNDC1 (survival motor neuron domain containing 1)
- CPNE6 (copine 6)
- SIRT3 (sirtuin 3)
- BCLAF1 (BCL2 associated transcription factor 1)
- AKR1B1 (aldo-keto reductase family 1 member B)
- CHMP1B (charged multivesicular body protein 1B)
- ALDH3A1 (aldehyde dehydrogenase 3 family member A1)
- DPM2 (dolichyl-phosphate mannosyltransferase subunit 2, regulatory)
- ALG8 (ALG8 alpha-1,3-glucosyltransferase)
- RAB3GAP1 (RAB3 GTPase activating protein catalytic subunit 1)
- ZNF10 (zinc finger protein 10)
- HDAC6 (histone deacetylase 6)
- ITGA2B (integrin subunit alpha 2b)
- EIF5A (eukaryotic translation initiation factor 5A)
- NCK2 (NCK adaptor protein 2)
- CPOX (coproporphyrinogen oxidase)
- MAP3K7 (mitogen-activated protein kinase kinase kinase 7)
- ANKRD36BP2 (ankyrin repeat domain 36B pseudogene 2)
- ACTL8 (actin like 8)
- ITGB3 (integrin subunit beta 3)
- TCF12 (transcription factor 12)
- GPR22 (G protein-coupled receptor 22)
- CAPRIN1 (cell cycle associated protein 1)
- CLPB (ClpB family mitochondrial disaggregase)
- JPT2 (Jupiter microtubule associated homolog 2)
- NPTN (neuroplastin)
- MELK (maternal embryonic leucine zipper kinase)
- ANGPTL2 (angiopoietin like 2)
- DSG2 (desmoglein 2)
- CCL25 (C-C motif chemokine ligand 25)
- EZH2 (enhancer of zeste 2 polycomb repressive complex 2 subunit)
- KRT4 (keratin 4)
- PTMA (prothymosin alpha)
- KERA (keratocan)
- PMS2P5 (PMS1 homolog 2, mismatch repair system component pseudogene 5)
- KLC2 (kinesin light chain 2)
- CACNA1I (calcium voltage-gated channel subunit alpha1 I)
- NPRL3 (NPR3 like, GATOR1 complex subunit)
- CD44 (CD44 molecule (IN blood group))
- LAP3 (leucine aminopeptidase 3)
- COPZ2 (coat protein complex I subunit zeta 2)
- CCR9 (C-C motif chemokine receptor 9)
- FBXL12 (F-box and leucine rich repeat protein 12)
- TSKU (tsukushi, small leucine rich proteoglycan)
- ASMTL (acetylserotonin O-methyltransferase like)
- NR4A2 (nuclear receptor subfamily 4 group A member 2)

Down-regulated or lower (52):
- ACKR2 (atypical chemokine receptor 2)
- ADA (adenosine deaminase)
- AK2 (adenylate kinase 2)
- AKAP8 (A-kinase anchoring protein 8)
- ARL3 (ARF like GTPase 3)
- ASF1A (anti-silencing function 1A histone chaperone)
- ATP6V0E1 (ATPase H+ transporting V0 subunit e1)
- B3GALT1 (beta-1,3-galactosyltransferase 1)
- BABAM2 (BRISC and BRCA1 A complex member 2)
- BAD (BCL2 associated agonist of cell death)
- BNC2 (basonuclin zinc finger protein 2)
- CARD10 (caspase recruitment domain family member 10)
- CDK9 (cyclin dependent kinase 9)
- CEP164 (centrosomal protein 164)
- CEP97 (centrosomal protein 97)
- CHN2 (chimerin 2)
- CHRD (chordin)
- CHST7 (carbohydrate sulfotransferase 7)
- CLUL1 (clusterin like 1)
- COPB2 (coat protein complex I subunit beta 2)
- CPNE6 (copine 6)
- CREB1 (cAMP responsive element binding protein 1)
- CRYZ (crystallin zeta)
- CSNK1G2 (casein kinase 1 gamma 2)
- CYBB (cytochrome b-245 beta chain)
- CYP2E1 (cytochrome P450 family 2 subfamily E member 1)
- DNASE1L1 (deoxyribonuclease 1 like 1)
- DSP (desmoplakin)
- EHD1 (EH domain containing 1)
- EIF1AX (eukaryotic translation initiation factor 1A X-linked)
- ELK4 (ETS transcription factor ELK4)
- FFAR2 (free fatty acid receptor 2)
- FZD9 (frizzled class receptor 9)
- GAPDH (glyceraldehyde-3-phosphate dehydrogenase)
- GLRX2 (glutaredoxin 2)
- GUCY1B1 (guanylate cyclase 1 soluble subunit beta 1)
- HS3ST1 (heparan sulfate-glucosamine 3-sulfotransferase 1)
- JPT2 (Jupiter microtubule associated homolog 2)
- KCNQ3 (potassium voltage-gated channel subfamily Q member 3)
- LINC00588 (long independently transcribed non-coding RNA 588)
- LYRM1 (LYR motif containing 1)
- MROH9 (maestro heat like repeat family member 9)
- OR10J1 (olfactory receptor family 10 subfamily J member 1)
- PPP1R17 (protein phosphatase 1 regulatory subunit 17)
- PRG4 (proteoglycan 4)
- TERF2IP (TERF2 interacting protein)
- TOP2A (DNA topoisomerase II alpha)
- USP6NL (USP6 N-terminal like)
- WHRN (whirlin)
- ZNF821 (zinc finger protein 821)
- ZNF83 (zinc finger protein 83)
- ZNHIT2 (zinc finger HIT-type containing 2)
